BRD-K43389698_BMS-387032_HT29_24_h_0.04_um
Homo sapiens, Harmonizome dataset LINCS L1000 CMAP Signatures of Differentially Expressed Genes for Small Molecules

Set type: small molecule perturbation
Association: gene-small molecule associations by differential expression of gene following small molecule perturbation
Measurement: gene expression by L1000 assay

Increased expression (31):
- 1060P11.3
- ABHD4 (abhydrolase domain containing 4, N-acyl phospholipase B)
- AKR1C3 (aldo-keto reductase family 1 member C3)
- ARL4C (ARF like GTPase 4C)
- ATP6V1G1 (ATPase H+ transporting V1 subunit G1)
- CADPS2 (calcium dependent secretion activator 2)
- CD52 (CD52 molecule)
- DLX2 (distal-less homeobox 2)
- FKBP14 (FKBP prolyl isomerase 14)
- FOLR1 (folate receptor alpha)
- FZD5 (frizzled class receptor 5)
- GLIPR1 (GLI pathogenesis related 1)
- H2BC12 (H2B clustered histone 12)
- H2BC12L (H2B clustered histone 12 like)
- H3C10 (H3 clustered histone 10)
- IARS2 (isoleucyl-tRNA synthetase 2, mitochondrial)
- MICAL2 (microtubule associated monooxygenase, calponin and LIM domain containing 2)
- NELL2 (neural EGFL like 2)
- PAWR (pro-apoptotic WT1 regulator)
- PDPN (podoplanin)
- PSPH (phosphoserine phosphatase)
- RAMP1 (receptor activity modifying protein 1)
- RBP1 (retinol binding protein 1)
- SLC25A14 (solute carrier family 25 member 14)
- SYT1 (synaptotagmin 1)
- TCTN1 (tectonic family member 1)
- THBS1 (thrombospondin 1)
- TMT1A (thiol methyltransferase 1A)
- TNNT1 (troponin T1, slow skeletal type)
- TRAPPC6A (trafficking protein particle complex subunit 6A)
- UCHL1 (ubiquitin C-terminal hydrolase L1)

Decreased expression (54):
ALOX5AP, KIF2C, CHMP4A, NRIP1, GCNT3, HOXC10, PYGB, RPS4Y1, DDX3Y, DEFB1, NIBAN1, VTCN1, A2M, HBB, MGLL, DDX17, GBP1, CFD, BCL2, PIK3R1, G0S2, MYLK, KIF5B, GZMB, IGHM,
AREG, CD38, GZMA, MAOB, EIF1AY, SFRP1, FGG, CCL4, PMP22, TFF1, KRT15, AZGP1, LGALS3, CD55, GNG11, KRT23, POU2AF1, CEBPA, IGL, TIMP3, LGMN, CP, TNS1, CD24, MUC5B,
MME, RGS2, IGLL3P, GTPBP8
